# Trametinib_NCI-H1573

Organism: Homo sapiens
Source: Harmonizome dataset Tahoe Therapeutics Tahoe 100M Perturbation Atlas
Set type: drug perturbation
Association: gene-drug perturbation associations by differential expression of gene following drug perturbation
Measurement: gene expression by RNA-seq

Trametinib perturbation in NCI-H1573 cell line (Tahoe Therapeutics)

Increased expression (100):
TXNRD1 ERO1A GPRC5A RNF213 NR3C1 LMO7 CYP24A1 IGFBP3 AKR1C1 SEMA3C GNPDA1 MYOF CAV1 IGFBP5 LRP1B RAB27B GCLC DSPP PDE4D SLC7A11 SCD B2M ELF3 ADAM9 CST3
KRT7 NTN4 CTNND1 ARHGEF38 CAV2 LIMCH1 ABCC2 IFI6 TJP1 LDHA CCSER1 PPP2R2A ARHGEF12 PM20D1 ADGRF1 OSMR MGAT4C CP ACSL3 ZMYND8 CPEB2 FTH1 GAREM1 RAB10 PRDX1
MYO1B MGST1 GPAT3 SLC38A1 TSC22D2 PTEN KIAA0319 ROBO1 KRT80 CPE ALPK1 CEACAM5 TMSB10 HACD2 FZR1 JAK1 TES FHIP1A MACC1 LANCL1 TAOK3 SPTSSA ALCAM PIK3R3 STC2
DSCAM AHR CLIP1 EGLN3 NCOA3 ST14 RBM47 PDE8A DAPP1 RPL3 UGDH TMTC2 JUP POTEF RHOV ACTG1 NEBL ARRDC3 CTSL PLOD2 TMOD3 CABLES1 RAPGEF2 GABARAPL1 LPGAT1

Decreased expression (100):
HSP90B1 THSD4 MT2A PHLDA1 EGFR PITPNC1 PTPRM MCTP1 AGO2 HSPA5 SHANK2 MCL1 TOP1 KCNMA1 SLTM SEMA4B LAMC2 TPT1 RICTOR NABP1 NPAS2 INTS6 RPLP1 STC1 SMAD3
RUNX1 GAPDH ITGB1 PTMA CANX H1-0 PTGS2 RAB7A HERC4 NAMPT PTPRJ TBC1D22A SOD2 EIF1 CDCP1 ERRFI1 USP34 DNAJC3 CXCL8 BZW1 RPLP0 MORF4L2 EFNA5 UVRAG ITGA2
RPS24 CEMIP RPS8 RPL35A GPATCH2L PTPN12 SMYD3 ASPH ZC3H11A BTG1 SLC25A37 RPS6 BLZF1 NIPBL JMJD1C EGR1 RABGEF1 IER3 CD163L1 RPS25 NTSR1 HNRNPA2B1 MAP4K4 NF1 ATG7
RPS3 PPP6R3 ANKRD37 HOMER1 ZSWIM6 RNMT ATP13A3 ARIH1 ENSA FBXO11 RBPJ ELL2 TAS2R14 CAPZA2 BACE2 RASA2 ASAP1 RPL34 UBA6 CCNL1 AHNAK POLR2A NUFIP2 P4HB SQSTM1
